GSE131649 2 V 11 HEMIN HUMAN
Homo sapiens, Enrichr library RummaGEO DrugPerturbations 2025

Study: GSE131649
Set type: genes differentially expressed after treatment with a drug or compound
Resource: https://rummageo.com/

Up-regulated or higher (561):
ABCC1, ACKR4, ACVR1, ADAM17, ADAM9, ADAMTS3, ADAMTS6, ADCY10, ADGRF3, ADGRV1, ADTRP, AFDN, AFG2A, AGBL3, AGTPBP1, AHR, AKIRIN2, AKR1C1, AKR1C2, ALKBH6, AMMECR1, ANGPT1, ANGPTL8, ANK3, ANKRD11,
ANKRD18B, ANKRD33B, ANKRD34A, ANO6, AOPEP, APOLD1, AQP10, ARHGAP30, ARHGAP42, ARHGAP5, ARHGEF12, ARID5B, ARK2N, ARRDC3, ARRDC4, ASAH2B, ASCC3, ASPH, ATF3, ATG2B, ATM, ATP11B, ATP11C, ATP13A3, ATP2B1,
ATP6V1B2, ATP7A, B3GNT5, B4GALNT1, BACH2, BANP, BAZ2B, BBS5, BCAN, BCAR3, BCL11B, BCL2L2, BICD1, BLTP3A, BMPR1A, BSN, C11orf71, C2CD3, C2orf76, CA13, CALB1, CAMSAP2, CAST, CASTOR2, CCDC88A,
CCND2, CCT8L2, CD2AP, CDC42BPA, CDH23, CDK5RAP2, CDK6, CECR2, CENPC, CENPE, CEP120, CEP290, CEP85, CERT1, CFAP97D2, CHD3, CKAP2L, CLCF1, CLCN3, CLCN4, CLDN12, CLDND2, CLIP1, CLOCK, CLTC,
CMC4, CNKSR3, CNOT1, CNOT6, CNTLN, CNTRL, COL6A5, COX20, CPEB2, CPEB4, CR1L, CREB3L2, CRISP2, CRPPA, CSTF3, CTNND1, CTSL, CXCL2, CXCL3, CXCL8, CXCR6, CXorf58, CYP4F3, DAAM1, DAB2,
DAPK1, DAPP1, DCN, DCP1A, DCP2, DDX6, DENND4A, DHFR2, DMD, DMGDH, DNAJB4, DNAJC13, DNAJC6, DOCK7, DSC3, DST, E2F3, ECM1, ECPAS, EGF, EID3, EIF5B, ELAC1, ENDOV, EPS15,
ERC1, EREG, ERMAP, ERN1, ESPL1, ETFBKMT, ETV1, ETV5, EVI2A, EXPH5, F2RL2, FAM120B, FAM185A, FAM241A, FBXL13, FBXO30, FCGR3B, FCRLB, FGD6, FGF13, FGFBP3, FNBP1, FNDC3A, FOXO3, FRMD5,
FRRS1, FRYL, FTH1, FUT1, GABARAPL1, GABPA, GALNT5, GCLC, GCLM, GCNT2, GDF5, GDF9, GDPD1, GFPT1, GJB3, GLYCTK, GNAQ, GPAT3, GPC1, GPCPD1, GPNMB, GPR55, GSG1L2, GXYLT1, GYPE,
H2AC11, H2BC11, H2BC13, H2BC17, H2BC21, H2BC26, H2BC4, H3C7, HAPSTR1, HBA1, HBA2, HBZ, HDAC4, HFE, HINT3, HIPK2, HMCN1, HMOX1, HNRNPM, HNRNPR, HNRNPU, HS3ST3A1, HTRA3, IGF1, IGFALS,
IKBKG, IKZF4, IL15, IL1A, IL1R1, IMMP1L, INVS, IQGAP2, ITPR1, ITSN1, JMJD1C, KANSL1, KAT2B, KATNAL1, KBTBD8, KCNT2, KCTD9, KDM7A, KHDC1, KIAA0232, KIAA0319, KIAA0586, KIF13A, KIF13B, KIF14,
KIF18A, KIF1B, KIF21A, KIF2A, KITLG, KLF10, KLF6, KLHDC10, KLRC2, KSR1, LAMC1, LARP1, LARP4, LCOR, LEF1, LGR4, LILRB5, LINS1, LONRF2, LPIN1, LRP12, LRP6, LRRC27, LRRC57, LRRC8D,
LTBP1, LYNX1, MACC1, MADD, MAFG, MAGI2, MAGOHB, MAML2, MAP1B, MAP3K7CL, MAPRE3, MBD5, MBNL2, MBTPS2, MCM5, MED12, MED13, MED13L, MEIS2, METAP1, METTL22, MFSD6, MGAT5, MINDY1, MITF,
MLH3, MLLT11, MPP2, MTG1, MTHFD2L, MXD1, NAALADL2, NAP1L2, NAP1L5, NAPEPLD, NCAM2, NCKAP1, NCOA1, NCOA7, NEDD4L, NEK1, NFKB1, NFYB, NKG7, NKIRAS1, NLK, NLN, NOD2, NPC1, NPRL3,
NQO1, NR0B2, NR2F2, NR6A1, NRCAM, NRDC, NSUN3, OR10Z1, OR2T6, OR52A5, OR7C1, OSBPL3, OSBPL6, OSGIN1, P2RY1, PABIR3, PCDHB16, PCF11, PDE3B, PDE7A, PDLIM5, PELI2, PGR, PHACTR2, PHEX,
PHKA1, PHTF1, PICALM, PIGL, PIK3CA, PIP4K2A, PLCL1, PLEKHM3, PLPP3, PMAIP1, POF1B, POGLUT3, POMK, POU2F1, PPARD, PPP2R2D, PRCD, PRICKLE4, PRKACB, PRPF39, PRPF40B, PSME4, PTBP3, PTPDC1, PYROXD1,
QKI, QNG1, QTRT1, RAB11FIP1, RAB27A, RABGAP1, RABGAP1L, RALGAPA1, RAPGEF2, RB1CC1, RBM11, RBM14-RBM4, RBM20, RBM43, RC3H1, RC3H2, REEP1, RFX3, RFX6, RHOBTB3, RNASEL, RNF24, ROBO2, ROCK2, RPP40,
RPRD1B, RPTOR, RRP12, RUMY1, RUMY3, RUSC2, SAMD15, SAMD4A, SAMD5, SAMD8, SCGB2B2, SEC14L3, SECISBP2L, SELENOI, SEPSECS, SERINC1, SERPINE1, SERPINI1, SERTAD2, SESN3, SETD7, SFMBT2, SGSH, SHTN1, SIAH3,
SIPA1L1, SIX3, SLC12A6, SLC25A45, SLC25A51, SLC2A1, SLC2A12, SLC30A10, SLC35D1, SLC36A1, SLC40A1, SLC48A1, SLC7A11, SLC7A8, SLCO2B1, SLX4IP, SMAD2, SMARCA2, SMC3, SMC4, SMC6, SMURF1, SMYD1, SNX13, SOX5,
SOX6, SPAG6, SPMIP3, SPTA1, SPTBN1, SPTLC3, SRXN1, STK24, STK32C, STON2, STRBP, STX1B, STYK1, SVIP, SYP, SYT12, TAOK3, TBK1, TBPL2, TBXAS1, TCF24, TCHP, TEAD1, TEC, TENT5C,
TET2, TEX38, TF, TFPI, TGFBR3, THAP2, THAP6, THRB, TIGD1, TIGD7, TLK1, TLR6, TM4SF19, TMC2, TMED8, TMEM116, TMEM245, TMEM80, TMTC3, TNFRSF9, TNKS, TNRC6B, TOR1AIP2, TRA2A, TRIB1,
TRIM69, TRPA1, TRPS1, TSGA10, TTC36, TUBE1, TULP4, TXNIP, TXNRD1, UBA6, UBE2H, UBE4B, UBR1, UBR3, UBR5, UBXN7, UCP2, UNKL, USF3, USP12, USP13, USP25, USP32, USP34, USP37,
USP47, VMP1, VPS13B, VSIG10L, VSIG2, WFDC8, YTHDC1, ZBTB43, ZC3H4, ZC3H6, ZEB2, ZFAND5, ZFP37, ZFP69B, ZFPM2, ZKSCAN2, ZKSCAN3, ZNF101, ZNF107, ZNF160, ZNF25, ZNF260, ZNF333, ZNF33A, ZNF469,
ZNF487, ZNF530, ZNF596, ZNF697, ZNF746, ZNF76, ZNF764, ZNF808, ZNHIT6, ZSCAN26, ZSCAN9

Down-regulated or lower (1234):
GATA5, MFGE8, UHRF1, NHSL3, FAM78A, SEMA4B, RCC2, CHPF, FXYD5, KDELR3, HDGFL2, PPP1R9B, ZNF595, HSPA8, PPP6R1, PLXNB2, RASGRP2, C3orf18, SYNE3, VANGL2, KRT73, PITPNM1, PGPEP1, CCDC8, DACT3,
DGAT1, CD276, C11orf24, SEC24C, COMMD6, LGALS3BP, ARAP1, SYNGR3, FPR3, TMEM33, RCN3, DYNLL1, DFFA, MAPT, TOR4A, MIB2, FNDC10, LAPTM5, NNT, CCNK, RPUSD1, COL9A3, ORAI3, GTF2IRD1, YTHDF1,
MCAM, PARP14, ASPNAT, DRAM2, TRPM7, HSD17B7, RPL26, PLCB2, SEPTIN9, FOXRED2, TUBB4B, MATK, PPP1R26, PLXND1, SIGLEC6, DLX2, TRIM5, NOA1, CACFD1, PABIR1, ACAP1, ZYX, UNC13D, PARP12, SEL1L,
FCGR2A, CCDC116, STT3A, NIN, TNFSF4, PABPC4, BIVM, ZBTB11, NDUFV3, GPHRA, ADARB1, ACSF2, MOB3C, PCBP2, G3BP2, DOCK6, TRNP1, HIVEP3, NFATC3, AKNA, STX7, ZNRF1, TBXA2R, P3H3, MOGAT3,
CCDC85B, NOTCH1, KCNH2, INF2, BLM, PRKCE, MATR3, TNFRSF8, CDKN2AIP, HS6ST1, ZNF526, CRABP2, RAB3A, GPR160, LRP5, GMPR, FKBP2, SHLD2, APOL3, HID1, RWDD2A, PLEKHO2, EFNA3, SIMC1, GPSM1,
COL6A3, TNK1, PNRC1, KLF1, SH3BP1, TSLIG2, PTPN7, SIPA1, ABRAXAS1, PRKCD, ACAA1, SLC39A14, ZBED1, VIM, CYFIP2, NUCB1, RGS19, CREB3L4, CHCHD10, ZNF358, IRF2BP2, ZNF554, MIDN, CCSAP, ARID5A,
PINK1, GBA2, FBXL16, MESD, NT5DC2, PLAT, SACK1D, GGCX, MON1B, CDT1, SRRT, OSBP2, TNFRSF1B, LDHD, KIT, TMEM221, DNMT3A, RAB24, CBX7, C2CD2L, SELENON, VASN, SLC35C1, GZF1, CSK,
SRSF8, MPRIP, PCDH1, RASL11B, CD164, C11orf21, YY1, GALC, EPPK1, MMP15, PCSK9, HPS1, ZBTB33, ARL5A, TBC1D10B, PTPRB, TMEM54, CDKN1C, OSTM1, SLC30A3, OOSP2, OPA3, ITIH5, FHOD1, FLII,
POLGARF, PLTP, SLC39A11, GPSM3, MCRIP2, ARHGEF16, GBGT1, PLEKHA4, CYFIP1, MAST3, TRIM25, DNAJC3, TCF7L1, PCYOX1, EFCAB14, SLC25A43, ELOVL5, TSC22D4, EMP2, BEND3, CAVIN2, MAP3K11, RASGRP4, BCAS1, ANKRD39,
SETX, UTP14A, NUPR1, CORO1A, RTN4RL2, SLC6A19, FCGR2B, PTPRF, DCLRE1C, WDR11, FKBP1B, CSNK1G2, CLSTN1, DOCK2, TTYH3, SUSD3, PRSS57, PLCG2, TSPAN18, GCH1, SLC38A12, SOX12, MEF2B, STAT1, TECPR2,
COPB1, LINGO3, TAMALIN, LCP2, KAZN, HSD17B4, RNASEH2A, ATAD3A, VPS18, CCDC85C, PLXNA1, CFAP157, NOLC1, CHPF2, STEAP3, CERCAM, TMEM263, NKD2, TTC17, GYG2, MYO1F, WT1, SPTSSA, TMED2, AP3D1,
CACNA1H, RABAC1, PDE4A, SSR1, CDR2L, THRA, TCN1, SEMA6B, TTC3, LOC102724023, SEPTIN5, PCNX4, ANKHD1-EIF4EBP3, TESC, DUSP9, LGALS12, PTGFRN, WAS, BCAR1, CALML4, FRAT2, GNG10, ZNF518B, GPR32, AMPD2,
APLNR, ST6GALNAC4, HERPUD1, CBX2, ACTR5, LHX3, KLHL23, GRINA, MINAR1, DCAF5, SERPINB9, ABCC10, CC2D2A, IER2, RPS24, LAMP1, RUNX2, ARHGAP45, EIF5, MINPP1, RAC2, AKAP8, HSPA6, BCL3, SPCS3,
ACTR8, ID2, SHB, LRFN1, RTBDN, SND1, SLC4A1, PACS2, NEFH, IL17RB, SUFU, ARHGEF6, PTGDR2, SPRR2D, TFRC, PECR, RNF113A, PIK3R2, NEMP1, FAM50A, TGFB1, RBM38, ARL11, ZNF277, AGAP3,
MANF, XPC, OAF, GORASP1, HPS3, IL20RB, P2RX4, FOXO6, ARHGAP20, CCNG1, DDX3X, SYT3, SSBP3, C10orf105, EEF1A2, SRSF4, FOXA3, MAN2B2, TARS3, PITPNC1, GPR65, ASAH1, LMAN1, CAMSAP3, ANKRD63,
DONSON, MXD4, CBX8, NAA60, CNKSR1, PTGR3, PSMB8, GABRA3, TBC1D10C, PYDC1, METRNL, CD22, SLC44A2, SLC67A2, BTBD2, ESYT1, RHOBTB2, UBXN10, JUP, FSCN1, SUPT5H, PRKCSH, RASSF3, MYLIP, RBM15B,
MFAP4, KIFC3, WSCD2, ADGRA2, VEGFB, STAT5A, AKAP1, PHGDH, TBC1D2B, UBE2L6, IDI1, C5orf24, PGM3, SF1, IFITM10, GPR174, KDF1, GALNS, LRRC61, TTYH2, THEMIS2, HSPA1A, RBM12, MINDY4, DNAJB11,
NIBAN2, CCDC85A, DYM, RRP1B, PHETA1, HSPA12B, PRSS16, NCK2, GATA2, AVPR2, CD24, BCAM, ETF1, SYNGR1, CLIP2, FAM171A2, GPRIN1, CCDC163, SKI, CERK, GRAMD1A, EXOC6, BRD3, FAM171A1, HCLS1,
ACD, AP1S2, PLXNA2, CALR, CCDC102A, EEF2, DTX2, MEIS3, MOCOS, DBNDD1, USP14, ZCCHC24, IQSEC1, PRXL2B, ORAI2, DOK4, EGFL6, PPIL4, ARFIP2, SLC33A1, DNAH1, RBMXL1, PCBP4, IFITM2, F2RL3,
DFFB, RAB3B, ATP2B4, TLE2, CNPY3, CORO2A, ZNF467, TRABD, KCTD17, RUFY1, MMP11, SMPD1, LETMD1, SMAD7, SACK1H, INSRR, ARHGAP39, NAV2, MYBBP1A, MARK4, FBXW8, TRIM11, L1CAM, FICD, LDLRAD3,
GLIS2, SH2D2A, CEP57, MYD88, SERPINH1, EMD, CARHSP1, HYAL3, RAB11FIP3, MAP3K6, GNL1, SLC25A46, UNC5B, B3GALT4, TGOLN2, P2RX1, MARCHF9, DOK3, PUS7, YPEL3, TMEM50B, RTN4R, SGK3, TJP3, PBXIP1,
NASP, DIRAS3, ANXA3, NYNRIN, ANPEP, PGAP6, SLC17A7, MAGT1, ISYNA1, KCTD15, EIF4A2, PPP1R16B, ADGRB2, OR51B4, ERBB3, SPI1, TSC22D3, HLA-F, AP5B1, MARCKSL1, CRELD2, PLEKHA2, PLCD3, OBSCN, TRAPPC12,
THEM6, RTN2, SLC15A4, S100A1, EIF3A, PDIA6, CARD10, UBTF, WIPF1, NAV1, KIAA0930, DNAJC5, ITGB2, PMS1, SYVN1, NFKB2, RUSC1, HEATR6, ACTN1, ANKRD13D, ZFP36L2, LYL1, KANK2, CNN1, FKBP9,
UBAP2L, RNPEPL1, LAMP3, CHKA, GHDC, CPZ, RPE, AJUBA, BRD3OS, RCOR2, HNRNPA0, PSTPIP2, MTSS2, PPP3CA, DPP9, ANXA6, TEX10, SEC24D, ST6GAL1, ERAP1, ACVRL1, CSKMT, RHOQ, SLC7A6, GMPPB,
KHK, TRPV5, KLF13, TGM2, ATP2A3, NECTIN2, DEF6, SPAM1, CHST3, TNFRSF10B, DIRAS1, MEX3A, LITAF, DMTN, PAQR7, RILPL2, DPY19L4, SHFL, DERPC, NUCB2, GNB1L, PTGDS, ATP2A2, GIT1, WIPI1,
VCX3A, SPRY2, CERS1, CXXC5, SLC35E1, DLX1, NAA11, NFE2, ICAM3, DYRK2, UBA3, TXNDC5, ZP3, ALG2, ASB6, PCOLCE, PPARA, GOLM2, JDP2, PLP2, TMEM52, DLG1, F8, MS4A3, RIOX1,
KREMEN2, GPR62, UNC119, DMWD, P2RX7, AP2A2, ITPK1, ASRGL1, GRK4, MSTO1, WASHC2A, IGSF3, RLBP1, B3GNT9, TMEM97, FGFR3, NRROS, RNF220, BET1L, DERL3, JADE2, SCAMP4, PPM1G, EPX, PBX2,
P2RY8, USB1, NDRG2, PANK4, TBC1D2, PLOD1, NOTUM, MOGAT2, DSCC1, SNX33, ARHGAP22, TMED5, CLINT1, PACSIN1, KCNN1, PDIA4, DDR2, PNMA6A, MICOS10-NBL1, HOXC12, STARD4, RALA, SLC18A2, ZBTB9, ELOVL6,
MYNN, RILPL1, VAV1, KLHL24, MCPH1, N4BP3, RAB11FIP4, ZFP92, COQ10A, PPP1R18, DAPK3, RAD9A, CTSZ, HNRNPF, AMHR2, GDPD3, MRPL19, CD82, FAM178B, CANX, SEC61A1, ZNF629, BORCS6, MKNK2, CLK3,
PPP4R4, FOLR2, RRS1, KCNAB2, HYOU1, NDUFB10, FKBP14, ZNF93, AGRN, CYB561, SSC4D, KNOP1, BLTP2, ERGIC1, CBX4, EFNA4, CCR7, DBNDD2, TMED10, BCR, DEGS2, KCTD11, GM2A, PLAU, CTDSP2,
EXOC3L2, COPA, DAPK2, BATF2, ISOC2, SLC46A1, GSN, PRNP, FOXP4, LTBR, NHERF2, MBD4, UBA7, FAM117A, MTMR4, SIKE1, EGFL7, TSKU, MAP2K3, ST8SIA6, STT3B, ATF5, NFKBIA, IL27RA, RTN4RL1,
TWF1, TMEM243, METTL1, IL18R1, TCEAL8, MECP2, AIF1L, ZAP70, HSF1, ELF4, IGDCC4, ZNF574, STX10, LRRC32, RHOV, PNRC2, NAB2, NR4A1, LPAR5, ST3GAL1, GMDS, HOMER3, LPCAT1, CIZ1, HELZ2,
ING5, KLHDC7B, PTPRS, DYRK3, CD33, EFHD2, KCNN4, MMP1, ARHGAP8, FMNL1, MYADM, RAP2A, USP48, F2R, PTP4A3, RHOG, MYH15, PIGA, FKBP7, ATP13A2, MAN1A2, FN3K, SLC2A4, STARD3, GAREM2,
IGFBP4, CFI, SGCG, CTNNBIP1, RPL28, FAM3C, ZNF296, ABL1, EPOR, RNASET2, FASN, ITGAM, PDXDC1, RNPS1, EPOP, C22orf23, NXPH4, HMX3, HVCN1, SRRM3, USP2, NCKAP1L, TBC1D1, ZNF75D, CCM2,
SLC8B1, CPXM1, GPD1L, SLC29A3, BBS2, RAVER1, MIS12, OGFR, SLC35B1, FAM114A1, BIRC2, DDR1, PMP22, FCGBP, PALM, KRT2, GNAI2, ZNF395, PATZ1, HINFP, BMF, TEX15, TMEM41B, REEP2, PRPS2,
SLC13A3, RBCK1, PDIA3, ICE1, TMC6, ZNF132, ZNF865, MTHFR, BRD2, TPST2, TIPE1, CABLES2, FAM8A1, LARGE2, COPB2, ANKLE1, CIAO1, PRICKLE3, RARA, NPTXR, VSIR, NACC2, MAP4K2, ARID3A, CABLES1,
ARF3, STK10, PSMF1, TM6SF1, ZNF257, ACACB, MED24, PACSIN3, LTA, INPP5J, CNN2, HHEX, KDELR2, LRRC25, FDXR, PAGE1, PPIB, RELA, ST6GALNAC6, NETO2, RBMX, ZNF367, KDM2B, TRAM1, KDELR1,
ZFP64, FOXL2, TGFBR1, IRF1, MLEC, ACADSB, CYP2E1, AVPI1, PIAS4, EMID1, MICALL1, SAFB, ACTG1, ZBED4, CPNE2, CSNK1D, NCKAP5L, PYGL, LYZ, FSTL5, CD99, EDEM1, ALG12, RARG, HM13,
LPCAT4, IKBIP, WDR6, ADGRE2, WASHC2C, USH1G, GIPC3, STXBP3, PABPC1, WDR81, CALM1, ID1, TSTD1, TXNDC11, MYB, ZDHHC14, IQCE, IWS1, MKNK1, EFNA1, SH3BGRL, SSR3, FZD4, PRTN3, SDC3,
SPACDR, DHX9, RXRB, CERS4, DIS3, BTN3A1, S1PR5, COL6A2, POLR2B, TRANK1, ARRDC1, FANCI, FAM199X, SEMA7A, KIAA2013, TPRN, ERO1B, PCNP, BOK, COL15A1, MED29, TMEM38A, SFXN3, IBTK, CAMKK2,
MS4A2, CRAT, FUBP3, SLC12A9, SLC19A1, CA12, P4HA2, GPR85, HOXB8, SEZ6L2, ZNF648, MANBA, GRN, ANKS6, TCF7, SERPINC1, GALNT10, STING1, ADO, IMPDH1, IL17RA, CMTM3, MPND, ADCY8, MBLAC2,
CRTC2, VWA1, MMP17, FBXL3, PLPPR3, NKRF, LLGL2, IRAK4, TRIM65, ZNF148, RAB40C, TMED7, PREX1, HSP90B1, OS9, IL2RB, TMF1, BRI3BP, PNPLA6, ARHGAP4, CPT1A, PIK3CG, ZNF398, NHERF1, GRSF1,
MSANTD3-TMEFF1, FBXO2, SOX18, NMUR1, CAVIN1, P4HB, MAVS, ALDH2, UNC93B1, SELPLG, BBC3, C1orf167, PATL1, RAB4A, LECT2, EHMT2, SDC1, LAMP2, CTSS, MSH6, USO1, DDX23, GALM, HIP1, CTSF,
TCAF1, GPR68, TLN2, PRKCZ, MYO1E, DBN1, RGS14, IDH3G, TRMT61B, ARFGAP3, ZNF581, FOXH1, DDIT3, ZNF280A, KISS1R, CNNM3, VKORC1L1, TMEM123, HPS6, CLDN6, NFE2L3, FBXL4, MFSD12, C1QL4, PTK7,
CREB3L1, LSR, GYS1, SCAF1, ALDH6A1, SOCS3, TOP1MT, TRIQK, KLHL22, EPS8L2, MCM4, DLK1, PRR13, SEPTIN8, NUS1, ZNF641, BCOR, SH2B3, HERC3, FBXO44, CHST12, NAALADL1, RPS6KA1, OPTN, FBXL18,
ACP5, P3H4, IKBKE, ODF2, ITPKA, SPMIP4, C3, AMIGO2, C4B_2, SLAMF6, ARHGEF2, LRRC4B, CLDN15, SAP30L, ACTR2, ZNF165, RIPK1, MAP1S, EFHD1, IGFBP5, SAPCD2, NTRK1, BAIAP2, SORBS3, NEK3,
TRIM8, IL23R, TRAF3, CBFB, CORO1B, INPP5D, CYRIA, NDST1, IFNGR1, CHFR, COTL1, MEGF6, PCBP1, SIN3A, GRIK5, SNN, ADGRE5, ZNF579, TUBB4A, BTN2A1, PER1, CCDC6, HSPA5, PHLDA2, FCHSD2,
SF3B3, CSF1, B4GAT1, DNAJC10, KCNJ11, SDF2L1, NRARP, SH3PXD2A, CLPTM1L, IPO7, TRIM4, SEMA4F, TRAF7, EIF4B, GLCE, SCO2, BTBD1, ZNF385A, GDF11, IRF2BPL, MTCL2, TPM1, IFITM3, RMP64, ANKRD33,
PWWP2B, CISH, KDM3A, U2AF1, GDNF, HEATR3, ID3, RUNX3, CDK9, CDK2AP2, ASIC1, KLF16, CUL7, TYROBP, M1AP, PTGS1, SEC23A, LPCAT2, MBTD1, CD84, ASS1, SPARC, TOB2, UBE2J1, LRRCC1,
THUMPD1, TP53INP1, TDRD7, JUND, PARPBP, PSIP1, CBFA2T3, DTWD2, RCN1
